SRSF7 (DataSet_02_02)
Homo sapiens, KnockTF

Method: differential expression after knockdown or knockout of a transcription factor or cofactor; direction is not given

Most changed genes, in the source's order (500):
MUC5B, CHI3L1, HEPHL1, CYP17A1, HMGCS2, PIGR, ADH1A, FAM169BP, PAPPA2, FUT1, APBA1, ATP13A4, PAX3, PPIL6, RNASE13, SLC26A9, CLCNKA, COL25A1, VNN3P, IL33R, PGBD3, MN1, DNM3, HPGD, PELI2,
CHST11, SEPTIN5, NPPB, DAAM2, GUCY2C, CHRNA2, SLC7A8, NPW, SLC17A1, SLC26A3, TP53AIP1, MUC12, SLC25A47, KCNK6, LECT2, EFCAB5, AGTR1, AK5, MEGF11, ZC3H11D, SSC5D, AGBL4, LILRB3, PYY2, ODF2L,
FAIM2, RNF186, SCG3, RASAL1, ANO4, RAG2, LYPD6, IL27, CECR7, SLC22A25, PRDM1, AQP9, FAM194C, SCHIP1, JAM2, EDIL3, RNF150, PXT1, CSMD1, PLSCR5, LOC100128164, PTPRVP, UGT1A3, SPMIP6, SAMD12,
EYA4, PRG4, SATB1, ECM2, SLC1A7, AQP3, CHRDL2, ANXA1, GSTT4, RNASE10, ZDHHC19, MPO, BCL11A, GADL1, DENND2A, MEIOC, MEG3, ACSM2B, FAM99B, GAST, TNFRSF1B, NID2, LIN28A, UGT2B4, ACSM2A,
SLC1A3, ACTN2, ALPL, GLI1, TRIM31, WNT10B, PLAAT4, CHAD, FMO1, SEZ6, CACNA1C, BDKRB2, IL7R, SERINC4, LINC01816, MYBPH, GREM2, GBA3, VNN2, LOC643201, LGSN, SELE, CCL22, PACRG, ADAMTS16,
RCAN2, RTL9, IFIT2, NRN1, PLCB2, APOL4, CTXN1, HAL, PLG, SASH3, RNF112, SYCP3, TMEM121B, CES4A, AKR1C4, FBLN5, ZFYVE28, KNDC1, ENHO, MEP1A, ARG1, COMP, SLC8A2, CCL25, SLCO3A1,
CYP2C18, NSG2, SELPLG, CKMT1A, MEFV, BAAT, UGT1A1, ALDOB, KLK6, ITIH1, SCIN, KCNG1, TG, TRPS1, SCN7A, PLPP2, SLC6A3, MYO1F, GPR158, PRSS12, COL14A1, HRG, SPATA12, ANOS1, RNF39,
RHOV, VNN1, SYCE2, CTNNA2, MOV10L1, AQP8, FRMD1, FSTL5, CALML6, MIA, MATN1, RHCE, TMEM150B, ITIH3, KLKB1, ADORA1, TMCC3, SNPH, OLFM1, PPP1R1B, ADCY8, MMRN2, PCDHGC4, HLA-DMB, COL13A1,
TNFSF10, FBN3, MYO1G, ATP1A3, APC2, TENT5B, SEPTIN4, STRA6, POU2F2, PDZD4, CFAP65, BNIP5, F12, CCL5, SLC17A4, DISP2, SNORA71B, DUOXA2, IGFBP3, FGF22, PRR5L, PRSS35, COL1A1, GNAO1, FAM99A,
CRABP2, TNS4, SLC16A12, XPNPEP2, NFATC1, RLBP1, RANBP3L, ITGAL, BHMT, PHOSPHO1, CCND2, NR1I3, UPP2, IGFL4, C8G, EYS, HYAL4, LAMA4, PDZRN3, HSPA12B, DOCK10, CYP1A2, FBLN2, PCDH19, ITGAM,
ABO, FBXO39, ROBO2, ZNF681, DISP3, GOLGA6B, PLXNA4, ADH1C, CTSE, DEPP1, CFHR2, C1orf210, DNAH12, CYP8B1, FXYD1, TMEM200A, APOM, CIMIP5, ADAMTS14, SSTR3, ACSM5, CD14, RPH3A, CACNA1F, DDX25,
EPB41L4A, RADIL, VCAM1, DEFB1, AMHR2, GLT1D1, LILRA2, LCTL, LRAT, A1BG, RASSF2, LGI4, IYD, CCDC62, DSG1, THRSP, TEKT5, TMEM63C, TH, BGN, ABCA6, RAB38, SLC34A3, KLRK1, H2AC14,
IL40, ACTL8, DAPK2, LRATD1, ASPDH, PLIN1, GABRA3, DRD4, OSBPL6, DNAH11, P2RX1, P2RX3, FGF1, COX4I2, CD101, SCUBE3, VEGFD, MYO7B, FAM153A, SYNPO2, FBXL7, S1PR3, UGT2B11, CPLX2, UGT2B15,
C6orf141, VXN, ZNF114, STAT4, CREB3L3, LRRC17, BEND6, LOC200772, TNFRSF6B, VWF, HIF3A, SLC1A2, STC1, SHBG, SCN2B, GARIN5B, PBX1, SMARCD3, ABCA9, LOC401127, ERC2, TRIM55, UCA1, SYP, CLDN14,
VGLL3, B3GNT7, SULT1E1, APOC3, PLCD4, RNASE1, HSD17B13, LINC02880, RGMA, MC2R, IL21R, AGXT, SHROOM4, GPR179, H1-6, TAFA2, FOLR1, RND1, CYP4F3, FST, NOX4, IRAG2, SLC38A4, DPYD, C15orf62,
KIRREL1, ZFP91-CNTF, EEF1A2, CALB2, CIDEC, YWHAH-AS1, SLC15A1, LGALS7B, CAPN12, RAPGEF3, MMRN1, RASSF6, KRT39, TLX2, SYNPO, BACH2, HOXA10, RARG, KRTAP1-1, TREH, PCOLCE2, FITM1, ADAM19, IGFBP1, DLEC1,
MYOM2, MYH7, PLCB4, ST8SIA5, BCHE, ATP10B, C10orf95, ZSCAN10, SLC34A1, SH3BP5, LMX1B, MYH15, TNFRSF11B, KATNAL2, KCND3, MAP6, CYP4F22, ABCG4, MUC6, JAKMIP3, PNMA2, MFAP2, SYTL2, HSD17B2, LRRC46,
CAMK2B, ACR, CNGB1, TBX15, TRIM29, SNORA40, TECTA, RETREG1, NGFR, IL1RN, FBXW10B, CYP3A43, SLC11A1, ECSCR, RASGEF1B, HJV, PPP1R3B, FAT4, UNC5B, H19, MAFA, CCL16, ESPNP, BIN1, SPACDR,
SLCO6A1, L1CAM, C11orf86, DNAH10, MGC27382, TMEM158, MDFI, PI3, LINC03040, PTPRN2, TBC1D29P, DHDH, PGLYRP2, JAKMIP2, B4GALNT2, SLC26A5, NFE2, LOC400548, CSTA, RRM2, PIWIL2, TMEM140, VSX1, GABRR2, GABBR2,
NLRP12, ZNF837, CACNA2D3, CREB3L1, TMEM125, PAX9, PCDHGC5, IL11RA, RBM20, KLHL3, CYP3A5, CDC42EP3, KEL, PCDHGA8, MMP11, SLC16A2, TAC3, LINC02381, GSTA2, SMPDL3B, BIRC7, RAD51AP2, SLC17A2, SPINK1, LGALS2
